Organism: Mus musculus (genes given as human orthologs)
Source: Harmonizome dataset RummaGEO Drug Perturbation Signatures
Set type: drug perturbation
Association: gene-drug perturbation associations by differential expression of gene following drug perturbation
Measurement: gene expression by RNA-seq

Increased expression (1078):
MAMDC4, CCDC40, TDRD5, HEMK1, WNT3, CCNA2, CEP76, FSTL4, FBXO33, POFUT1, DENND4C, DMXL1, SYNE4, OTULIN, N4BP2L1, MAP9, VWF, DNAH17, SPAG9, TNRC6A, XPC, SCYL3, ACR, ATP6V1E2, DHX33,
ZZZ3, CCL25, NOP14, GARIN5A, HERC2, KMT2B, CDC73, EPPK1, MTHFD1L, MECP2, SUSD6, ZNF408, GAN, JADE2, ADCY9, WEE1, CHRNB1, TET2, IRS2, FLNB, KCNG3, TMEM245, DDX42, PLCXD3, SEH1L,
DNAH10, TRIO, SBNO2, NT5E, ATM, TMEM52, RNF34, RDH10, IWS1, NFKBIZ, TNIK, THAP3, GGNBP2, ATP2C2, ZKSCAN1, CDC20, SS18L1, RABGAP1L, VCAN, ARFGEF3, CACNB2, AKAP8, IKZF5, MORC3, PEX26,
RERG, PLEKHS1, TNFSF13B, MTHFR, PDK4, XAB2, TMOD2, KRABD3, CDH19, SPINK8, SENP1, HERC1, ATP11B, HIPK1, GPATCH2L, BRD1, NAV1, NUP188, ENY2, PIKFYVE, YIPF6, SLC7A1, SCEL, PLAT, ETS2,
SLC2A4, SLC35F3, DCAF5, ADNP, RILP, CELSR3, ASH1L, CAMK1G, MRNIP, WNT10B, CPEB3, USH1G, ZNF112, IL1RAP, CEP43, MTF2, PPFIA1, SLC35G1, IGBP1, FZD1, KMT2C, ETNPPL, LCA5, PARD3, SLC24A4,
INSL6, ANKRD16, LRRCC1, GREB1L, ZNF454, ECT2L, CPB2, TNRC6C, STX3, TEX9, ANKRD33B, ARRDC2, PRC1, NLRP6, ZKSCAN8, FBXL20, STX17, SPNS2, PPARGC1B, UBR5, FAXC, C17orf75, SCAF8, BPTF, PTBP2,
MARCHF6, TATDN2, EDC3, ITIH5, SDC4, ATP2B4, DNAJC25, THNSL2, PIP5K1A, TRAF7, ZNF667, TNFRSF18, PCSK7, UBN1, ARHGEF37, RBM3, BRF1, TOLLIP, TRAFD1, ANKHD1, ZNF605, MARS2, DNHD1, ZDHHC21, ADAM9,
CLMN, CPSF6, TOP3A, FUT7, CASP8AP2, KLF15, HECA, PARN, NDST1, LRR1, RPS6KB1, MEAF6, ABCC4, FHAD1, FOCAD, PRODH, VPS4B, CDS2, CHIC1, RTP1, ZBTB38, KDM6B, SLK, EP400, ZNF248,
DOCK9, DAB1, SMCR8, TTC39B, CDC42BPB, GLI2, PIK3C2A, TFR2, BCL2L13, SLC7A6, GUCY1A2, CCDC47, SPATA31F3, ARHGAP26, ATP7B, PHF14, GOT1L1, STOX2, ZC3H12C, BIRC6, CCDC6, PHKA2, FBXO15, USP38, RRP8,
ZNF251, ARHGAP28, SULT1A1, ERBB4, IL16, CCDC60, APAF1, TAF1, POLR2A, USP53, GLE1, TACC3, FBXO21, CFAP54, CDAN1, SRCAP, GXYLT1, ZFAND4, CACNA1D, TNK2, TRIM39, NOL6, CCDC50, ADA, LYST,
ERCC6, RTF1, KIRREL2, KDSR, SAMD8, SRRM1, BKGD, P2RX6, MCL1, ANKRD13A, RUFY2, ZNF597, PNPLA2, TRPM7, GRIK3, DENND4A, DZANK1, GTF3C4, COL19A1, SLC25A32, PCGF3, DUSP5, RERE, FOSB, TARBP1,
ANKRD12, CAMSAP2, AIM2, ZBTB25, DBNDD2, SDK1, DNAJB4, RNFT1, MAP3K9, MEF2D, SIK1, TTLL8, TBC1D24, AKIRIN1, ARNT2, MLH1, WDR43, ZNF282, COL6A1, AP2A2, SETD1B, FBXO38, BRME1, TRUB2, TADA2B,
SYNJ1, CIART, ACTR5, CACNA1C, EPB41L4B, FRYL, GRIN2A, TSC1, ADAMTS3, DCHS1, NUP93, GPALPP1, ECRG4, TAPT1, ARL5B, STPG4, ID3, TPPP3, TRMT6, ZBTB16, RCOR3, KHDC4, LNPEP, ZNF281, PDE6H,
ZNF287, CEP170, NTRK2, ZBTB49, XPO6, FMO2, NEDD9, TUT4, KLHL11, CLIC3, PURB, PREPL, ATP11A, ZC3H6, TBCEL, SEC24D, MGLL, DDX3X, KLF13, GNL2, ZNF318, LIMA1, TET1, FLVCR1, DMD,
ASXL2, ZNF740, B3GALNT2, TMF1, ZSWIM8, MTMR1, UBE4A, SHPRH, LIAS, GTF2IRD1, OSBPL11, RALGPS1, ASXL1, SIAH2, CFAP44, OGT, SMC6, DCST2, CEP104, PURA, DCUN1D3, RNASEL, IL20RB, ZNF354C, SYNPO2L,
DCAF13, TMEM165, ERN1, TEAD1, TTLL13, PINK1, PTPN14, TIAM1, CLK1, CEP350, GALC, KRT73, MKNK2, OVGP1, PARD3B, PNN, CWC25, RGP1, ELOA, CHRD, OTUD7A, DNAH9, TRAF3IP2, SLC10A6, LRRC58,
WWOX, NFRKB, SKP2, TLR7, ZNF25, ZBTB33, TRIM35, RFX5, KMT5B, SZT2, IL2RB, ZNF865, LRP8, DIS3, FSCN2, INTU, ZKSCAN2, ATAD5, NOM1, PCF11, MRC1, IGHMBP2, KLF9, MYSM1, MERTK,
CPEB1, FKBP5, PCOLCE2, CSTF3, DNAI7, MYO5A, SHH, HCFC1, STXBP5L, SLC9A7, GRAMD1C, LMLN, UPF3B, USP34, ANKRD61, CRY1, VWA3A, ARHGEF28, RAB4A, PFAS, WIPF3, ZNF606, AMER2, DICER1, FEN1,
MOV10, KMT2A, MDM2, CWC27, NBEA, PPP4R3B, BMP1, ARMCX4, PMEPA1, SSX2IP, ETV3, SMC5, SUN1, SETD1A, RBM25, SPSB1, SLCO4A1, FANCM, NMT1, AFF1, CCDC57, ORAI2, FUBP3, GLP2R, SLC8A1,
SLC41A1, DDX46, SRSF5, MEIS3, TTLL4, FAM91A1, INPP5K, CPM, WDR37, ALKBH3, SPMIP7, KLC3, USP12, DCP2, RBFOX2, SGPP1, PRPF38A, OTUD4, CPE, PTPDC1, NEB, CNOT6L, ZNF777, PHF20, ALDH6A1,
ZFYVE26, UVSSA, NUP88, USP51, UTP15, CDH16, MCTP1, FMN1, CDKL5, SCAI, TMA16, MGA, THRA, PRDM11, NFX1, GNA13, C20orf96, CASP7, SRRM4, VEZF1, ATAD2B, MAU2, SLC7A14, HOMEZ, USP3,
TRIM33, PPP4R3A, SMYD3, LRP6, EPC1, CDK13, NUP153, SLIT3, MRI1, PDE4D, ERCC4, AIRE, CDC27, GNAQ, FHIP2A, SLC16A10, SDAD1, WDR19, KAZN, SRGAP2, MIDN, PRPF40A, HAUS6, CFAP92, ZFP2,
NR2C2, SDK2, PDPR, STRN4, BAZ2B, SURF6, FAM135B, SEC24A, ABHD15, RAD18, CLK4, ELL, SYNE1, CEP295, STON1, DYNLT2, NANOS3, TPP2, SENP5, CACNA1E, HAPSTR1, ZNF292, NET1, NRG3, ARHGEF18,
ARHGEF10L, PDSS1, PRP4K, CRKL, INSR, KIF1B, RBM27, TANC2, HOOK1, NEXMIF, MTFR1, YTHDC1, ACOX3, DCLK1, EAF1, LIG4, RIOK3, MNT, LCOR, IPO9, TGS1, CCNT1, DPYSL4, ADAMTS20, SDCBP2,
PIAS1, TMED8, MYCBP2, FAM76B, DDC, IL1R1, PCNX1, RHEBL1, SUV39H1, CRY2, PHF7, ZNF316, TIPARP, XKR4, PHC3, SNX30, DGKG, EXOSC1, TNRC6B, TAF1D, RELCH, SGK1, TEKT4, LLGL2, NCAPD3,
USF3, YAE1, ISM1, WDFY3, RNF207, CCT6B, USP36, HIF3A, SON, NUFIP2, SF3B1, SRSF3, LYRM9, ZSCAN21, PCM1, CD109, EHMT1, ALOXE3, GNL3, SLC36A4, SAT2, FAM107A, MED12, ITGAD, KLHL7,
ZBTB37, LRP1B, FAM13A, RSAD1, CSMD1, KDM5A, NUP54, MAP2K7, RAPGEF1, ARMCX5, LATS1, PHF8, SPRING1, RIN2, ACSL3, GARNL3, RBM7, TRIM23, FBXL18, UNKL, DDX19B, ACVR2B, CTTNBP2NL, DNAJC10, MRTFA,
ARHGAP21, BRD3, ERCC5, PCYOX1, AKAP19, SGIP1, CLDN1, MYNN, ZNF512B, WDR26, WDR81, ENTPD7, KCNE4, USP24, ZCCHC9, ATXN1L, TCERG1, CBX7, GUF1, ISLR2, RLF, USP16, NGLY1, BRAF, GIGYF1,
TFCP2L1, EDC4, EZR, ZBTB44, AHCTF1, TRUB1, COL5A3, JHY, CHD3, PIK3R3, EPG5, SMARCA5, EXOC2, MAST4, DDIAS, IPPK, VPS13D, ZNF687, PLCD3, ANKIB1, PELI1, NUP160, RPRD2, NT5C2, SLC26A8,
USP7, PKIA, LSS, ZNF646, PDZD2, HTR3A, TRIM2, MAFF, TUB, XYLB, FGFR3, BAZ2A, CAPN5, PLXNA2, NOTCH2, CCL17, CBL, SRSF2, SEC16A, FNDC3A, ZBTB43, SMIM36, LONRF3, OBI1, REC114,
PRDM2, DAPK1, HHIPL1, ZNF335, CTDSPL2, MBTD1, AFDN, APOL6, MTUS2, PER1, ERRFI1, NKTR, CA9, PROSER1, EML2, CSMD3, IRS1, TCF12, BCLAF1, EMC8, GRPEL2, CLCN3, SLC11A2, ZNF629, HELLS,
PLA2G3, NFAT5, UGGT2, FPGS, PRELID3A, DCUN1D4, IKZF2, CDT1, GET4, GABRR2, TEDC1, SPATA6L, FZD4, TENM3, NUP98, ERLN, NFYB, MPP7, PCGF2, HSF5, CFAP251, BLM, KDM4A, MLXIP, FOXRED2,
SYT14, ABCA1, SAP30, AP4E1, GLIS3, ATP10A, SLF2, SPG7, NMU, ACACB, PPIP5K2, TOGARAM2, EFCAB5, CTNS, SMAD5, HELQ, LDB1, BCL10, ING3, ZSCAN29, COL23A1, CHIC2, TSC22D2, PKMYT1, CSGALNACT2,
MTF1, WHAMM, ADGRV1, B4GALNT4, FCRLA, ASB14, ALG10, GTSE1, AQP9, CFB, VPS33A, FGD4, AMMECR1L, CDKN1A, MYCL, RNF39, RCBTB1, TSPOAP1, CACNA1B, CSRNP2, TMEM8B, DCAF1, REV3L, PEX11G, ZNF598,
PCSK4, NDST2, DIDO1, XRN1, MITD1, PLAA, TTLL6, KCTD13, WNK2, JMJD4, ALKBH1, TP53INP1, DRC8, CD2AP, ZGRF1, LIFR, RICTOR, UBR3, SPEN, SLC26A6, EMILIN2, MAP3K6, SEMA5A, PRRC2C, KSR1,
KDM2A, RFT1, XPA, ATXN7, EOMES, PCNT, NSD1, MYO15B, SYNM, AP1G2, MFSD2A, RTCA, VPS54, BLTP3A, MUC2, GSE1, FRY, LUC7L2, PLEKHA1, ARHGEF33, DDX21, CERCAM, ITK, CUL4A, CSRNP1,
HNRNPLL, DCAF10, CDKL4, NUP107, MAP3K21, MPHOSPH9, SLC25A28, TRIP12, SMARCAD1, SGCB, WDR49, PRICKLE2, TINF2, TNPO1, MAP3K2, REV1, AMBRA1, AVL9, TRIM67, USP42, PLA1A, PLIN4, SPTY2D1, EPC2, PANK3,
TUBGCP2, WDR33, PKP2, PAK3, CEMIP2, FKBP10, FAN1, TFDP2, PLEKHA7, IFFO2, LARS2, ACSM3, ZNF483, PLCL1, UBR2, PHF20L1, COQ10B, ADIPOR2, CERT1, DSE, TBK1, PAN2, PKD1, DCLRE1B, PDE6B,
TOMM20, HACD2, IGFBP3, EP300, CHFR, PTX4, PAQR3, FARP1, CHKB, NAP1L2, FAM169A, ATF7IP, DNAH14, DPY19L2, BRD2, CWF19L2, DHX15, COL12A1, GOPC, DMXL2, CRACDL, CDKL3, TFRC, MBD1, AGBL4,
ARIH2, SPACA6, DDX50, FRS2, CNOT1, ZBTB41, ATG2B, COL25A1, MORC2, TNIP2, PCLO, SNAPC4, SKIC3, PTPN11, ARHGEF3, PLEKHF1, RASD1, PIAS2, LBR, GRK3, POU2F1, CRAMP1, BLTP3B, CLDN3, CNTRL,
LACC1, VCPIP1, ACAP2, DOCK7, MED17, UBXN7, ZDHHC4, SMC3, PFKFB2, TTC28, MAP1B, RNMT, FRMD6, PPP2R5B, PIDD1, BRPF1, DENND5B, HINFP, RNF38, STARD5, ERCC8, MBD4, C5orf34, TAF9, RHOU,
EIF2S3, CMTM4, TMTC3, CPNE1, TET3, PPP1R2, RGSL1, ATXN7L2, MIDEAS, MTMR2, CERS6, PDCD10, CDHR3, TGFBR3, POLE3, SETX, RFWD3, BLTP1, ZNF436, RTL3, HECW2, PWP1, FOSL2, CCSAP, IGF1R,
NR4A1, BCL2L1, NRIP1, HKDC1, NDOR1, RBM33, IQCK, VSIG10L, DEMA1, CIRBP, SLC12A7, ABL2, ATRX, TULP4, DCAF7, SOX11, PLA2G4E, SLC6A6, RC3H2, BRIP1, IGDCC3, RC3H1, AKAP11, SCNN1A, SCAF11,
FNIP1, CPEB2, STK35

Decreased expression (1256):
CRELD1, EVI2A, SLAIN1, DYNLL1, CAVIN3, OXSR1, RAB11B, KCNK13, GUK1, UBE2B, C1QTNF4, UTRN, GPHRA, CHMP5, LRFN5, SPTBN1, TRMT112, MAP4K4, ZFP36, MAZ, SLC38A3, RUVBL1, TMCC2, PMM1, YWHAB,
TOMM22, ZNHIT1, H2AZ2, ECHS1, CRAT, PPIE, AMZ2, FAM43B, MTUS1, CTSS, JOSD2, CLEC1B, CD248, RIT2, EPHX3, GJC3, MTSS2, RPLP1, JAM2, ARL6IP5, VKORC1, NDUFB7, SMIM10L1, GATB, PET100,
COQ4, MEGF8, VTI1A, POLR3H, AQR, PRR18, LAG3, NT5C3B, DOC2B, CAPZB, SNRPA, NDUFAF2, YWHAE, KGD4, NAA38, JAM3, ACADM, SYNGR3, UBALD1, MAPK3, TSPAN14, INSC, MLC1, MYOM3, STARD10,
MAPK8IP1, MICALL1, SWI5, SLC39A3, THOC5, CLASP2, ANKRD63, B4GALT2, COX6B1, AHSA1, CSPG5, SLC18B1, RFC2, DDOST, ZDHHC2, HLTF, COMMD1, C2CD5, TRAPPC11, KIAA1191, AGK, FA2H, COA6, MTCH1, TST,
ADIPOR1, ANP32A, TOMM34, C5orf63, HSDL2, SS18, GLMP, NAA60, PKNOX2, SUDS3, NPEPPS, TACR1, CSF1R, TMEM47, TOMM7, CYB561D2, RNF10, RXRG, H2AC25, TIMM13, C19orf53, PTPN13, ANAPC2, THSD4, SPICE1,
ATAT1, LPCAT2, PTPMT1, TMEM205, ANPEP, SLCO2B1, LMTK1, LAYN, DUS2, HDAC6, PLP1, RPL28, PKIG, OPALIN, SMARCA4, CYYR1, PDPN, PRDX2, CTXND1, KCNJ8, ALDH7A1, PPP1R14A, ERBB3, MYO6, CA5A,
TYROBP, HDDC3, TMEM276, USP15, ANKRD34A, RAVER1, ENOPH1, SYT9, TMEM185A, MYL3, SMCO3, ACO2, LIMS2, TP53INP2, LDAH, SPECC1, BCO2, NDUFA8, RMND1, EEPD1, MAN2B2, NEDD8, EDF1, TPRKB, MRPL36,
MMD2, FAAP20, PLLP, FLT4, ANAPC16, FKBP8, SEC11C, HIGD2A, HMG20A, STXBP4, LPAR1, SLC38A10, SENP3, VASP, ETFA, LIMK2, MMRN2, MAP10, ISCA2, DLG1, INTS3, TBCK, PIP4K2A, PHGDH, USP28,
IMP3, NFYA, ILF2, CD180, GABBR1, CD93, EIF5A, BAG1, ATPSCKMT, ESAM, WARS1, ACSS1, RIDA, STING1, FAM151A, PSMG2, BABAM1, BCAS1, PRRT1, GALNT4, PUF60, CSPG4, SDR39U1, RAD23A, POFUT2,
EML1, DCUN1D2, ABCF1, MTLN, CORO2B, MFGE8, NDUFAF5, RALY, OGA, ADAMTS4, RRP36, ASPHD1, NINJ2, RGS4, LAMP1, CD34, LAMTOR4, CTH, RILPL1, ORAI1, PLA2G7, KMT5A, TMA7, MARCHF8, ATP5F1E,
MAP4, GATM, LRP4, BCAP31, RAB1B, S100A16, PADI2, ZFR2, USP33, COG4, ELOB, AQP4, PKP4, VSIR, BIN2, RCN1, SRBD1, FADS2, PPT2, YIPF1, TMEM229A, COG7, ERP29, IRF3, RBM14,
SMIM20, PODXL, FCER1G, TBXAS1, SELENOK, CA11, ARAP3, HADHA, CX3CR1, HDAC11, CRYZL1, TRIM8, GORASP1, ZER1, POMP, SLC7A10, STX4, SST, CDK2AP1, YDJC, FER, RPS6KC1, ITGB4, SFXN5, LAMTOR5,
DNPEP, SCYL1, STAB1, LRP3, CLPB, DTX3, P2RY1, PEX6, HSD17B4, TMEM143, CYB5R1, PDXDC1, ITGA9, WWC1, HMG20B, TCEAL3, RPSA, LRRK2, OXNAD1, SLC25A23, JUP, PTRH1, NAXD, ACSBG1, FAM8A1,
CALR, CINP, TSPAN12, CMTM7, SND1, PIK3R5, C1orf216, TRIL, DAD1, ALAD, NES, SREBF2, LYRM4, PLTP, BSG, PRSS53, AP3B2, SH3TC2, NACAD, HNRNPH3, DAPK3, GPX1, OLFML3, VEGFB, PALMD,
UBL5, LZTR1, PLIN2, SLC25A39, TIPE1, KCNJ12, PACS2, CHMP3, CYB561A3, CNPY4, CAPRIN1, SRSF9, GABARAPL1, TCN2, GREM2, SLC46A1, LMO4, AIG1, HIP1R, DYNLRB1, CNIH2, ATF6B, FBXW5, INO80E, TALDO1,
CKB, HK3, P2RY12, SLC38A5, RANGAP1, ANP32B, GNAO1, TOMM6, TRH, CEP19, PDE6D, DCN, MACC1, HSP90B1, MRPS25, AKR1B1, MT3, GAL3ST1, INTS4, GZMM, HSPA12B, KCNE5, UBA7, FKBP2, APLP1,
REEP2, CRLF2, TRAPPC13, CNN2, DPP9, SLC7A11, FJX1, CDH5, OST4, RMDN3, MRPS33, LGI4, LHPP, CDC42EP2, PTN, ACTL6B, ETS1, PIGS, LONP2, TLE5, LOXL1, CLPTM1, ARPIN, RHOQ, FABP7,
NDUFC1, MARS1, DHCR7, EMC10, UNC5B, FADS1, PES1, TIMMDC1, TARDBP, SENP8, NDUFA10, RABL6, SHROOM2, CEPT1, AAMDC, YIPF3, RPN1, CLDN5, ATP5MC1, AGPAT4, SV2C, NDUFB2, NPY, MTREX, METTL9,
TSPAN31, TXNL4A, C16orf89, CFDP1, GABRD, MED28, VPS28, NAT14, OSTF1, WDR48, ELAVL3, TEX2, SEMA4F, RGS5, HSD17B12, CHCHD10, NCLN, WSCD1, OLFML1, DNAI4, BANF1, MID1IP1, PEPD, MKRN1, ELP5,
LRP10, CTSZ, ISG15, EMCN, VTA1, SLCO1C1, PYCR3, ENTPD3, MYH7B, RPL38, TMEM107, GHITM, PIGB, TMEM121, GRK5, NKIRAS2, AKR1E2, ECSCR, TLN2, EMP2, HSPB7, B2M, COPS7A, OLIG2, U2AF1L4,
HNRNPA2B1, NAT9, SLC12A5, S1PR1, SCN2B, MYL6, TENT5C, SLC13A3, HRAS, MIP, SOD3, ENO2, LAP3, GJC2, GAMT, DOK5, FERMT2, MYADML2, NCS1, CPT1A, NSFL1C, ZDHHC14, TUBD1, TMEM53, B4GALT4,
CHCHD5, CRYAB, MOG, RFTN2, ZFP3, SNAPC5, GNA12, NAPA, SLC2A5, BCL11B, SAMD4A, CCDC85C, EXD2, TMEM50B, KIF1C, PFN1, FUNDC1, UBXN6, BCS1L, GAB1, NCAN, SPIDR, ETFB, PGM5, SLC35D3,
FEZ2, ATP2C1, PPP1R11, ABHD3, SUPT3H, UQCC2, TAF6, KHDRBS1, UQCRH, HSPG2, ARHGAP33, DOP1B, HAGHL, MRPL24, EPDR1, PPDPF, EXOC7, ADAMTSL4, BLOC1S1, AFG1L, ERMN, GGA1, SMIM45, TOMM40L, UCHL1,
ENPP1, MAN1C1, NKD1, CHID1, LIX1, MRPL46, TMBIM1, SYT11, PHACTR3, NDUFA1, SH2B1, BRINP3, CA8, RNPEP, RAB29, WNT2, NBAS, JPH4, CALM3, TBC1D9B, SEMA4D, NDUFA12, PEA15, TMEM183A, CD81,
LXN, BTD, RIC8B, IBA57, ABCB8, RHOBTB2, SQOR, TMEM201, MRPS14, YPEL3, C1QA, EEF1AKMT1, TPM4, MAPRE3, SRPRB, PLPP3, CAPNS1, SZRD1, PHLDB1, PABPC1, NUDT3, URM1, BUD23, FCGRT, SNRPD2,
TIPRL, RNF32, IGSF8, ANXA5, GIPC3, AURKAIP1, MRPL12, GRM4, CMTM5, RASSF2, STARD4, PSME2, U2AF2, FAM163A, FN3K, SELPLG, ADGRL4, CAP1, HCFC1R1, BBIP1, PDIA6, TUBB4A, UBTF, EEF1G, CXXC4,
NDUFB3, GTF2I, LAMTOR1, NNT, DNAJB2, SLC22A8, GPR84, PIANP, RAMP1, GPR37L1, HSPA4, TEK, NDRG4, GLDC, TM9SF4, UNC93B1, MYORG, NHERF1, TMEM119, ATF5, FLT1, CA4, GFRA4, PTPRA, ATOX1,
ALCAM, FBXL2, MRPS12, C12orf57, NIT1, SLC40A1, NDUFS5, METTL16, APLN, METRN, ARHGEF19, ANAPC13, EPHX2, MMAA, TMEM109, TMEM250, SLC6A9, NDUFAF8, MAGT1, LDHA, TSPAN7, CHCHD3, ARHGDIA, UBE2R2, MRPS21,
RAB3IL1, ALDH2, ATP5F1D, H1-2, WBP1, RBM45, SDHC, CD151, RHOC, REX1BD, OSGEP, LY86, VTN, LENG9, WNK1, RBM28, TARS3, GNG11, PLA2G15, NUBP1, SAMD1, SNX3, GRAMD2B, FXYD1, BPGM,
FAM162A, MEA1, RASA3, CD82, MYO1D, UGP2, INF2, LMO1, CLIC4, GJB1, TMEM98, PSME3IP1, GBF1, MRPL40, ACTR1A, P2RX1, CASKIN2, DIMT1, CKMT1B, HIPK4, LMF1, AGPAT1, VPS45, AKR7A2, NICOL1,
MYH13, GNAL, MCAM, G3BP2, MLEC, ADORA2B, NDUFS8, HEXA, OLIG1, DNAAF9, NIBAN2, HEBP1, COMT, ATP6V0A2, FGF11, S100A13, ALOX12, MTCL3, KIF13B, PHKB, RPE, P2RX4, EEF1A2, CCDC22, ENPP2,
QDPR, DNAJC30, DECR1, FAM171A2, NKX3-1, RAB15, GSKIP, MYH7, RASGRP3, YPEL1, CHST2, STK32A, CD320, AIFM1, C1QC, MRPL14, CD63, STMP1, TEX264, SP100, STK16, TMEM80, MOXD1, OAT, AGGF1,
ALPL, FGFRL1, ADCY4, CIAO1, SIPA1, RUBCN, COPZ1, TAF4, NPC2, PREX1, PRELID1, CALY, DCTN3, CLDN10, EPB41L1, CHST10, WDR83OS, S1PR5, HCK, CCDC97, C1orf35, HSPH1, RDM1, RNGTT, TMEM222,
SEMA6A, POLR2L, RHOA, PEF1, SH3GLB1, KCTD8, FCRL2, REXO2, SHISA9, DDAH1, SUCLG1, IFTAP, ENTPD1, ANKK1, VPS52, ATP5PD, GABRA2, EEF2, ELOVL1, COMMD10, TTC27, ITM2A, USP21, TIE1, IRX1,
TSGA10, KCTD21, ATP6V0B, PLPP4, PPP1R37, DENND5A, IL2RG, PIGQ, MBD3, LMAN2L, STX6, SERPINH1, FBXW4, MCU, F11R, INTS10, DALRD3, PRMT1, PLD4, H1-10, DMTN, PERP, NDUFA13, MAP6D1, ZNF706,
SOD1, FAM120B, UQCR11, NOC2L, DHRS13, GAP43, HMCES, CSRP1, IFT20, CHCHD6, STAT1, COX14, ANGPTL6, ETV4, FGFR2, ATP5MF, TMBIM6, GNGT2, BTBD17, PHLDB2, NDUFB10, NCBP2, PSMD10, S100B, MPND,
ADCK1, MAG, MEGF11, MGME1, TEN1, EPN2, SEM1, CLPTM1L, CTDNEP1, P2RY13, GEMIN8, CHTF8, PCDH18, C1QB, FEZ1, RAP1A, DNAJA3, ANXA6, PMP22, TPP1, DESI1, ANAPC11, B3GALT6, RFX4, UNC13A,
CDC42EP1, TIMCC, GID4, S1PR3, ELOVL5, PARP6, GGCX, STEAP3, DROSHA, CIDEB, MRPL27, WDTC1, REEP5, FLAD1, POMT1, NDUFA7, TRIM17, PHB1, TAF15, EMC3, SNX25, RNASEH2C, LEPROTL1, PUM3, ENG,
RAB8A, ACSF2, DYNLL2, LITAF, JKAMP, VPS35L, FAM20C, SLC18A3, L1CAM, HNRNPC, TMEM258, GABARAP, TSPAN15, RAB7B, SERF2, HSD17B8, BCKDK, FILIP1, ATP6V1F, PLOD1, CTSA, UGGT1, CNOT2, TSEN34, MAP2K2,
LRRC24, LIN7B, KLHL6, ZC3H7B, ANKRD40, PLEKHB1, DNASE1, HIKESHI, NCAM1, MOK, SLC25A1, GALNT18, KIRREL3, RFC1, CCNQ, ITGB5, ST3GAL4, TUFM, RHOG, TPBGL, RNF122, HEXB, MX1, UPK1B, RBM6,
REEP6, EEIG1, SNX14, IRAK2, GPR17, ZNF575, CCDC66, KCNU1, AIF1L, RIOX2, TMEM278, DNAJC24, SLC30A10, GOLGA7, ARL3, CTSD, EXOC3, IL33, DBN1, TGFB1, KLHL5, MSRB2, COG1, IFT80, NDUFS6,
S100A1, PTGES3, CR1L, CBX1, MPST, SLC1A4, RDH5, UGT8, RETREG2, ATP5ME, SLC9D1, HCLS1, EGFL7, TMEM63A, CHCHD2, MMP15, DNLZ, UBTD1, HACD3, CAV1, RTL6, SRM, HIBADH, RNF7, GRM3,
PNP, PGPEP1, PPP1R16A, CDIN1, LYPD1, CD99L2, SORL1, CDH20, TXNDC17, GTF2E1, PDE2A, GNB2, PARK7, CTNNBL1, IFT172, PPID, FRMD8, ZDHHC18, NDRG1, HDLBP, CSF3R, CX3CL1, C19orf25, DUSP26, MYDGF,
ENOX1, SLC8A3, REXO4, CTDSP1, RRBP1, GPS1, PLXNB1, FAM20A, PPP2R5A, AP3B1, GP9, HNRNPA1, PLEKHJ1, IFT22, SMAP2, LYN, ADPRM, FKBP9, PLCL2, TXN2, TARS2, RAB5C, PLCB2, ACSS2, BOLA2B,
YWHAQ, BFSP2, MYPOP, TMEM51, HILPDA, PLA2G4A, PLK5, FER1L5, CA2, COQ2, CTNNA1, VWA1, CDC37, AP1M1, C8orf33, MSN, SCARB1, IGIP, PDIA3, FAM222A, STN1, LAPTM5, RGS10, GRIN2C, VCAM1,
CCDC181, ST3GAL2, SLC30A6, COA3, ARPC1B, CTR9, EPS8L2, ATP5IF1, ARLN, PLXNB3, MYG1, ADAMTS12, GPR37, SNAPC2, ISYNA1, PICK1, LAMTOR2, FANCC, RNASE4, SMDT1, TMEM101, GMPR2, SAE1, TGFBRAP1, RNF187,
SRPRA, TMCO1, CDK2AP2, GLTP, VHL, KDELR3, FAM161B, TPPP, GANAB, SMS, IL18, ITGAM, CRYBB1, MIEN1, PFKL, SP7, PAQR4, LRRC4B, EIF3B, GRHL3, BCAS3, IGFBP7, PLAU, ADORA2A, POFUT4,
MOCS2, MED14, NUDT2, RSU1, METTL3, MPP1, DHX29, NSDHL, CLU, DBNL, ABCD4, UBL4A, EVL, OTUD5, PDZD11, FOLH1, NID1, ALS2, MGAT1, MARCHF4, PHLPP1, PPA1, FSD1, CNP, ZSWIM9,
SERPINE2, SMC1A, LASP1, IMPDH1, PDIA4, CNPY3, TMEM271, INPPL1, AKAP1, GLO1, AKT2, AK2, LGR4, MRRF, LEPROT, EBP, ZFAND6, ALG9, ARMCX6, DOCK5, FUT8, PBXIP1, BCAT2, PMPCB, AIF1,
HNRNPH1, CCDC190, DES, CISD1, RPUSD1, TMEFF2, VTI1B, TMEM176B, NDUFAF3, GYPC, KLK8, ASRGL1, MRPL55, ELOVL6, OXCT1, FAM114A2, ZBTB40, CD53, BMERB1, KATNAL2, SOX10, D2HGDH, HTR1D, CLTA, RASL10B,
ELAPOR1, JSRP1, TREM2, TKT, BBS12, LSM14B

Gene set: GSE232836_2_v_6_morphine_mouse
h2o saline nucleus accumbens (brain) sex male bulk microbiome status normal vs abx morphine nucleus accumbens (brain) sex male bulk microbiome status depleted (20mg/kg/day/7 days) (RummaGEO, )
Study: GSE232836
Link: https://rummageo.com/term-search?q=GSE232836
